# BP-554

Organism: Homo sapiens
Source: Enrichr library LINCS L1000 Chem Pert Consensus Sigs
Set type: genes differentially expressed after treatment with a drug or compound
Resource: https://maayanlab.cloud/sigcom-lincs/#/Download

Up-regulated or higher (249):
CGA, BAD, DHDDS, EIF5A, NARS2, EPS8L3, SOSTDC1, WWTR1, THAP12, BMP2, FMOD, ALDH1A2, LAMB1, TIMM22, NCAM1, NRN1, MPDZ, EPS8L2, KDM5D, DCLK1, NR2F2, GZMK, TNC, SNX7, ADAMTS5,
RRP8, TNFAIP2, PAK1, UPK1B, S100A2, MXRA5, ZIC1, BIN1, USP3, SEMA3C, PTP4A3, HAUS2, SELENOP, PCCB, NUTF2, TNFRSF21, CYC1, CDC42SE1, BCHE, NOVA1, ATP5MC3, PLK1, MRPL15, CCL19, SAMHD1,
TRPS1, IGF1, LMNB1, FYB1, CFB, FHOD3, CYP26B1, MCAM, NTS, CX3CR1, FABP5, MMP10, CFH, DES, DPT, CHRDL1, WT1, CFD, HMG20B, RPRM, PLN, IL18, ACKR1, SERPINB2, PUF60,
HES1, NFIB, LRRN3, HLA-DQA1, MAN1C1, PPA1, KLF10, GOLGA8A, DSG1, CD93, CEACAM5, NELL2, FLNC, RTN1, GTF2IRD1, LTBP3, IKZF1, NPIPB3, PWP1, RRM1, TYRP1, MAPK13, CHODL, KLK10, IL7R,
INAVA, PROM1, PNMA8A, KRT2, CRYAB, TUBB2A, JUP, CCR2, TOX3, CLEC2B, PKP3, UCP2, KRT14, RPS4Y1, CXCL1, APOD, ATP8B1, ACTG2, C3, SCUBE2, NEBL, DBN1, CXCL5, DLD, TSPAN8,
PLCE1, COL4A6, SALL2, C7, CYCS, SPINK1, PLXDC1, NSMAF, NAT1, MRPS30, ITGB7, TGFBR3, TXNDC9, TRAT1, PID1, THBS1, SPOCK1, NVL, SERPINF1, MCM3, DLG5, C1QTNF3, PCLAF, THBD, CORO1A,
OGN, HSPA8, LCK, INPPL1, PPIF, SSR3, PRAME, IFI6, HOXB2, BASP1, DKK2, PTGER3, LTB, OSBPL10, MAIP1, SORBS1, KRT1, LMCD1, NKX3-1, MRPL48, BPHL, SFPQ, GSTT1, MEOX2, CCND2,
NRCAM, RSF1, MYH11, KLRK1, TFF3, CASP2, PCP4, BTG2, SPON1, COL4A5, LDHB, ADIPOQ, DEGS1, LPP, MATN2, CD2, LGR5, KRT10, RAB25, CILP, SRPX2, CD8A, ABLIM1, CLNS1A, MYC,
STC1, MFAP5, TIMM9, RBM4, SRC, RBM3, CCNB1, PGAM1, LRP2, RGCC, EIF2S3, RASL12, RAI2, CALCA, MFNG, LGALS8, OLFML1, DCAF16, AOC3, FABP4, DIMT1, DPYSL3, AQP3, PEG3, RFX5,
SRPX, FOXA1, TFAM, MMP3, STK26, CLTB, HNMT, NDN, G0S2, UVRAG, TRIP6, UQCRFS1, PTPRN2, CTSH, RGS3, TFF1, TAX1BP3, CIAPIN1, PPARG, SAP18, TLR4, AHNAK2, ARHGDIB, PIK3R1

Down-regulated or lower (243):
ATF3, GCC2, MT1E, GDF15, CCDC92, SCYL3, TSC22D1, ARG1, GALNT12, CDC42EP3, IFI30, MT1HL1, PREPL, TGIF1, LMBRD1, PPP2R5E, SCARB2, HAPLN1, PRDX6, CYB5A, TEX2, CYP2J2, HP, PIP5K1B, PENK,
TNFRSF14, CEACAM8, ABCC1, TMT1A, SFTPC, SH3BGRL3, MYO1B, BEX1, G6PD, RER1, AKT3, SLC38A2, EXOSC4, TAF7, CD164, MT1G, EPS8, TRAM1, ALDOB, INPP5F, SLC1A1, SERPINE2, PPP3CA, SCD, CRISP3,
STC2, WBP2, MET, DDAH1, ERAP2, ACP1, CAMP, MORC4, KAZN, SLC35A2, MSLN, KCNF1, KRT18, MXI1, MYO6, CTH, GALNT3, PRSS12, SLC4A4, ADH5, MMP9, MSMO1, SLC31A1, ADIPOR1, DAPK1,
ZBTB18, SDS, CMTM6, C4BPA, NSDHL, ADD3, VNN1, OAZ1, P4HA1, SLC30A1, ATP6V0C, SMARCA2, CD58, UBE2L6, MGAM, ATP2B1, MYLIP, ANPEP, LGMN, LYZ, YIPF6, KDELR3, LTF, CALM3, CCDC28A,
SFTPB, PNPLA6, PTP4A1, GALNT1, WIPI1, MCOLN1, ARFIP1, ZFAND5, TRPV2, TOX, CCNG2, DEFA4, TSPAN7, PLPP3, IFT27, CYP2C8, KLHL2, PIR, DDIT3, PIK3C3, LTA4H, TPST2, DNAJA3, ENPP4, MINPP1,
INSIG1, NSFL1C, CLDND1, RAD23B, RGS4, METAP1, WLS, HERPUD1, ASXL2, DNASE1L1, GBE1, APOC1, MT2A, RAP1GAP, MPP1, P3H2, CAPNS1, ORM1, GNAQ, PCK2, ECM1, STOM, NADK, TIMP1, CDC50A,
MARCO, HMOX1, SFTPA2, TMEM230, SNX13, CALCOCO2, TRIM2, LAPTM4A, CD163, RAPGEF2, POLR2I, RPS6KA2, SURF1, PAPSS1, CHST11, HSD17B11, RNF13, GATM, ADIRF, CYP27A1, CHAC1, MLF1, SMURF2, SHQ1, MT1F,
HLA-G, STK10, COQ8A, FZD6, CD9, TIAM1, ACP5, TSPO, CHI3L1, PAN2, PGD, NUPR1, PIGA, GSTA1, SORT1, SRP54, SNX5, SFTPD, RRAGD, HSPA4L, PSMD10, MS4A3, TOM1L1, DUSP1, TJP2,
AQP9, SLC47A1, MAT1A, HK2, RRBP1, FCHO1, MT1H, GRAMD2B, SERP1, ACAT2, PDGFC, CORO1C, IVNS1ABP, NFIL3, OSER1, PPP1R3C, CHST15, MAGEB2, ASAP2, GRAMD1C, NECAP1, BPI, PPP6C, RANBP9, OPN3,
NOTCH2, SLC9D1, PLCB1, FMO3, HPCAL1, TMEM50B, DDIT4, FBXL5, PRNP, SAP30, SUCO, QSOX1, CLCN3, WIF1, SERPINA1, HSP90B1, CTSB, USO1
